Gene list: CPC015 MCF7 6H-ketorolac tromethamine-10.0
Species: Homo sapiens
Database: Enrichr library LINCS L1000 Chem Pert
Set type: genes differentially expressed after treatment with a drug or compound
Resource: https://clue.io/

Up-regulated or higher (12):
CASP1, XK, UCP3, PTPRC, SFRP1, DNMT1, TAX1BP1, COPS8, CNMD, BEX4, YRDC, FSD1

Down-regulated or lower (2):
- ABCC5 (ATP binding cassette subfamily C member 5)
- DCAF8 (DDB1 and CUL4 associated factor 8)
